Set: BA-69-DU95_0.01uM
Species: Homo sapiens
Database: Harmonizome dataset NIBR DRUG-seq U2OS MoA Box Gene Expression Profiles
Description: Dose=0.01uM, Doconexent, PPARalpha Agonists targeting PPARA (Novartis, 445580)
Link: https://pubchem.ncbi.nlm.nih.gov/compound/445580
Set type: drug perturbation
Association: gene-drug perturbation associations by differential expression of gene following drug perturbation
Measurement: gene expression by RNA-seq

Increased expression (69):
- RPS14 (ribosomal protein S14)
- LGALS1 (galectin 1)
- RPL18A (ribosomal protein L18a)
- LAMTOR4 (late endosomal/lysosomal adaptor, MAPK and MTOR activator 4)
- RPS5 (ribosomal protein S5)
- RPL30 (ribosomal protein L30)
- UBC (ubiquitin C)
- RPL35 (ribosomal protein L35)
- MRPL41 (mitochondrial ribosomal protein L41)
- NDUFB7 (NADH:ubiquinone oxidoreductase subunit B7)
- RPL18 (ribosomal protein L18)
- C19orf33 (chromosome 19 open reading frame 33)
- RPL8 (ribosomal protein L8)
- CENPX (centromere protein X)
- C12orf57 (chromosome 12 open reading frame 57)
- COX8A (cytochrome c oxidase subunit 8A)
- NDUFA11 (NADH:ubiquinone oxidoreductase subunit A11)
- RPS15 (ribosomal protein S15)
- TIMP1 (TIMP metallopeptidase inhibitor 1)
- MAD2L2 (mitotic arrest deficient 2 like 2)
- LSM7 (LSM7 homolog, U6 small nuclear RNA and mRNA degradation associated)
- RPL36 (ribosomal protein L36)
- MZT2B (mitotic spindle organizing protein 2B)
- RPS3 (ribosomal protein S3)
- SSNA1 (SS nuclear autoantigen 1)
- EDF1 (endothelial differentiation related factor 1)
- UPP1 (uridine phosphorylase 1)
- PHPT1 (phosphohistidine phosphatase 1)
- FES (FES proto-oncogene, tyrosine kinase)
- ZNF593 (zinc finger protein 593)
- DGCR6L (DiGeorge syndrome critical region gene 6 like)
- RPS19 (ribosomal protein S19)
- GADD45GIP1 (GADD45G interacting protein 1)
- RPS16 (ribosomal protein S16)
- LY6E (lymphocyte antigen 6 family member E)
- S100A6 (S100 calcium binding protein A6)
- PSMB6 (proteasome 20S subunit beta 6)
- GPX1 (glutathione peroxidase 1)
- RPS9 (ribosomal protein S9)
- PRDX5 (peroxiredoxin 5)
- LSM10 (LSM10, U7 small nuclear RNA associated)
- UBB (ubiquitin B)
- DPM3 (dolichyl-phosphate mannosyltransferase subunit 3, regulatory)
- ZNHIT1 (zinc finger HIT-type containing 1)
- NME1-NME2 (NME1-NME2 readthrough)
- MRPL30 (mitochondrial ribosomal protein L30)
- RPL28 (ribosomal protein L28)
- CISD3 (CDGSH iron sulfur domain 3)
- BCL7C (BAF chromatin remodeling complex subunit BCL7C)
- NENF (neudesin neurotrophic factor)
- BUD31 (BUD31 spliceosome associated protein)
- RPS18 (ribosomal protein S18)
- NDUFAF8 (NADH:ubiquinone oxidoreductase complex assembly factor 8)
- UXT (ubiquitously expressed prefoldin like chaperone)
- EIF4EBP1 (eukaryotic translation initiation factor 4E binding protein 1)
- ZNRD2 (zinc ribbon domain containing 2)
- LAGE3 (L antigen family member 3)
- METTL26 (methyltransferase like 26)
- GUK1 (guanylate kinase 1)
- NDUFA2 (NADH:ubiquinone oxidoreductase subunit A2)
- RBP1 (retinol binding protein 1)
- MRPL52 (mitochondrial ribosomal protein L52)
- OAZ1 (ornithine decarboxylase antizyme 1)
- COX5B (cytochrome c oxidase subunit 5B)
- UQCR11 (ubiquinol-cytochrome c reductase, complex III subunit XI)
- NDUFA3 (NADH:ubiquinone oxidoreductase subunit A3)
- CENPM (centromere protein M)
- GPX4 (glutathione peroxidase 4)
- MZT2A (mitotic spindle organizing protein 2A)

Decreased expression (1):
UNC93B1
